Organism: Mus musculus
Source: Enrichr library Drug Perturbations from GEO
Set type: genes differentially expressed after treatment with a drug or compound
Resource: http://www.ncbi.nlm.nih.gov/geo/

Up-regulated or higher (246):
1200015M12Rik, 1200016E24RIK, 3930401B19Rik, Aadat, Abhd4, Actb, Actr3, Adh1, Adipoq, Akr1b7, Akr1cl, Aldoa, Apoe, Arhgdib, AW112010, B2m, BC094435, Btg1, C1qa, C3, C4b, Ca3, Calm1, Calm2, Ccl19,
Ccl21a, Ccl5, Ccl8, Ccn2, Ccnd1, Ccnd2, Ccnl1, Cd1d1, Cd24a, Cd52, Cd74, Cfd, Cfl1, Chga, Chgb, Ckb, Col4a1, Coro1a, Csf1r, Ctss, Cxcl13, Cxcl9, Cyp11a1, Cyp11b1, Cyp21a1,
Cyp2f2, Dek, Dennd5a, Dhcr7, E430024C06RIK, Eef1a1, Egf, Egr1, Eif3f, Elovl5, Erdr1x, Ero1a, F2r, Fabp4, Fdx1, Gadd45g, Gbp2, Gimap4, Gm10268, Gm10269, Gm10335, Gm10709, Gm12508, Gm13363, Gm13430,
Gm16374, Gm16409, Gm19579, GM20253, Gm3150, GM3601, Gm4076, Gm5805, Gpi1, Gpx3, Grn, Gsn, H2-Aa, H2-Eb1, H2ac23, H3f3b, Hmgn2-ps1, Hnrnpk, Hnrnpul1, Hsd3b1, Hsd3b4, Icam1, Ifi27l2a, Ifi30, Ifitm2,
Ifitm3, Ighg1, Igkv12-46, Igkv6-23, Igkv8-30, Igtp, Iigp1, Il2rg, Iscu, Itgb2, Klf9, Lgals1, LOC100048552, LOC100503721, LOC100504949, LOC630855, Lpl, Ly6a, Ly6d, Ly86, Lyz1, Lyz2, Mbnl1, Mdh2, Mela,
Mfge8, Mgarp, Morf4l1, Morf4l1-ps1, Morf4l2, Mpeg1, Mt1, Mt2, Napsa, Ndufa2, Neat1, Nfkbia, Npm1, Npy, P4hb, Pabpc1, Pcbp2, Pcnp, Pcolce, Pdk4, Pfn1, Pim3, Pkm, Plac8, Plpp3,
Ppib, Ppp2r1a, Psmb9, Psme1, Psme2, Ptma, Ptp4a2, Ptprc, Retn, Rgs2, Rhob, Rpl10a, Rpl11, Rpl12, Rpl13, Rpl13a, Rpl14, Rpl14-ps1, Rpl17, Rpl17-ps10, Rpl18a, Rpl19, Rpl23, Rpl23a, Rpl26,
Rpl28, Rpl3, Rpl31-ps12, Rpl31-ps17, Rpl32, Rpl34, Rpl35, Rpl35a, Rpl36a, Rpl37a, Rpl37rt, Rpl38, Rpl39-ps1, Rpl4, Rpl6, Rpl7, Rps11, Rps14, Rps16-ps2, Rps17, Rps18-ps6, Rps19, Rps20, Rps24, Rps25,
Rps27a, Rps27rt, Rps28, Rps29, Rps3a1, Rps5, Rps6-ps4, Rps8, Rpsa, S100a11, Scarb1, Scg2, Serpina3g, Serping1, Set, Sgk1, Shisa5, Slc12a1, Slc27a2, Snx2, Sod1, Sparc, Srgn, Star, Stat1,
Sult1d1, Tgtp1, Tma7, Tmem123, Tmsb10, Tmsb4x, Lcp1, Tpm4, Tpt1, Tsc22d1, Tuba1a, Tuba1b, Tubb5, Ubb-ps, Uba52, Umod, Vim, Xist, Ywhab, Ywhae, Zfp503

Down-regulated or lower (354):
Id2, Gm6402, Psmb7, L2hgdh, Mdk, Cda, Rida, Spcs1, Hspe1, Msrb1, Sdhd, Bkgd, Kcnj16, Atp5f1a, Hspd1, Degs1, Fah, Dnase1, Hadh, Slc6a20b, Tmbim4, Fmo2, Cyp4a12a, Dhrs1, Gc,
Slc22a6, Ttc36, Klk1, Tmt1b, Ucp1, Timp3, Fth1, Acot13, Hspa1b, Gabarapl1, Gstt2, Slc5a10, Aldh1a1, Uqcrc2, Pah, Slc7a7, Sord, Gm10221, Ugt1a10, Txn1, Tmem205, Alpl, Tmem37, Ldha, Pcbd1,
Cat, Ces1d, Picalm, 3110073H01Rik, Acad11, Gpx4, Acadm, Slc34a1, Sod3, Ndufc1, Sult1c2, F13b, Tinag, Gstp1, Igfbp4, Hgd, Sat1, Cela1, Dnaja1, Cyp4b1, Cycs, Idh1, Lgmn, Suclg1, Dhrs4,
Keg1, Atp5f1b, Spink1, Higd2a, Atraid, Dnajb1, Uqcrfs1, Ndfip1, Ndufs6, Slc17a1, Mcur1, Hba-a2, Chchd10, Cdhr5, Cldn10, Aldh4a1, Tmt1a2, 0610005C13Rik, Lrrc19, Lipa, Nherf1, Spp1, Snx7, Slc22a5, Mcrip2,
Gstz1, Slc7a9, Tmem174, Scd1, Coxfa4, Gcsh, Cltrn, Fut9, Dbi, Iglc2, Cyp4a14, LOC100504952, Pcbp1, Them7, Ass1, Prnp, Aldh9a1, Slc25a3, Abhd17c, Sap30, Ivns1abp, Nit2, Slc67a1, BC089597, Rnf181,
Ndufa9, Hexb, Hbb-b1, Gpx1, Akr1c21, Nat8f1, Slc13a3, Miox, Acat2, Etfb, Pgrmc1, Aco2, Fcgrt, Hax1, 4833439L19Rik, Ghitm, Acy3, Ndufb4, Ca2, Aspa, Sdha, Eif1, Khk, Slc3a1, Suclg2,
Cyp2j5, Scp2, Atp5mk, Cyp2d12, MARC2, Pth1r, Spp2, Atp5me, Lactb2, Fggy, Chchd2, Kap, Gsta1, Iglc3, Dad1, Serpina1c, Pdzk1ip1, Cyp2d26, Slc12a3, Apom, Ftl2-ps, C2, Herpud1, Pccb, Eci3,
Ndufv1, Cks2, Slc22a22, Pck1, Hspa1a, Atp5f1d, Fmo1, Fhl1, Cyc1, Aadac, Tmem64, Abcc4, Eif4a2, Gstt1, Ndufb9, Csnk2b, Hsd17b4, Hadha, Ddt, Apoo, Slc22a1, Tmbim6, Clu, Ephx2, Hpd,
Psma4, Kl, Sod2, Slc37a4, Mpc1, Mrpl12, Cyp4a31, Cox8b, Slc47a1, Adtrp, Enpep, Tmco1, Snx3, Cldn2, Ces1f, Cox6c, Gstm5, Hagh, Rplp0, Cyb5a, Atp5pb, Lap3, Aqp1, Nat8, Uqcrc1,
Tmt1a, Slc17a3, Galnt11, Gjb2, G6pc1, Retsat, Selenbp1, Tpi1, Qdpr, Cox8a, Pter, Tmem52b, Ndufs1, Hnf4a, Nox4, Ugt2b38, Dao, Dnajb9, Acat1, Tmem147, Stard10, Sdhb, Abcg2, Mlf2, Rabac1,
Pipox, Nop10, Tcn2, Phyh, Slc13a1, Gas6, Sar1b, Vkorc1, Bhlhe40, Hacl1, Echs1, Alb, Amn, Oaz1-ps, Cox5a, Slc22a8, Cidea, Ndufb11, Rnaset2b, Cubn, Folr1, Gabarap, Prdx5, Xpnpep1, Cyba,
Slc5a12, Nme1, Micos13, H2bc4, Gas2, Msra, Atp5pf, Etfa, Calr, Evi5, Glud1, Glul, Slc25a10, Uqcrh, Dcxr, Hsph1, Uqcr11, Gng12, Ehhadh, Pepd, Abhd14b, Cisd1, Gcdh, Cryz, RAB1,
Ak4, Calml4, Fbp1, Hpn, Glyat, Slc4a4, Decr1, Mpc2, Hsp90ab1, Calb1, Hsp90aa1, Sdhc, Ndufv3, Slc5a2, Ctsl, Ndufs7, Akr7a5, Eif3i, Comt, Gsta2, Atp6v1a, Ttr, Defb1, Aass, Cth,
Pdzk1, Bsg, Mettl26, Nme2, H2bc22, Dnajc12, Lrp2, Atp5mj, Oat, Bdh2, Chpt1, AU022434, Pnp, Aldob, Akr1a1, Gatm, Hint1, S100g, Ugt3a2, Acaa2, Cystm1, Mdh1, Smpdl3a, Ech1, Ndufa1,
Acsm2, Creg1, Acaa1b, Lrrc58

Set: coenzyme Q10 5281915 mouse GSE15129 sample 3460
Study: GSE15129
